Organism: Homo sapiens
Source: CM4AI KOLF21J CRISPRi Gene Perturbation Atlas, Harmonizome

Up-regulated genes (190):
VWA3B MORN5 ORM2 TRIM54 TEX12 ARSH NES INSM1 VSIR PTF1A MFAP5 MR1 FCMR SAMD7 GRAPL SAMD15 UTS2 AOC3 GABRQ C1orf141 ATOH7 ACSF3 KCTD20 ST8SIA4 TNNC2
SPG7 POU2AF1 NMUR1 TFPT SLC5A5 IFIT1B FABP9 BARX1 C22orf31 GCNT3 STX11 ARL14EP SIVA1 UBA7 TSPAN16 GNAT1 PDILT TAGAP ANKRD7 KCNK15 CLDN14 OXT CFI GABRR1 LGALS4
LRRC73 FAM217B S100A14 CMPK2 RAG1 RLN1 HRG TSPAN33 TEX19 OR10A3 ACTN1 MUC1 SLC40A1 CAP1 NRN1L H2AC1 NPC1L1 ERICH4 ADIRF TPH1 YPEL4 F10 PRR22 KRT18 TBX20
PTGS2 TMPRSS15 WFDC11 CDC42EP3 TERB2 SPMAP1 VIPR2 SPEF1 PERM1 LAMP5 CD177 HSD17B6 TAS1R3 ISL1 RTN4RL1 SLC34A1 SLC37A2 KLRC2 SUSD2 CD1D KLF15 ISM2 HHEX TRHR ASTL
UBE2L5 LRRIQ4 COX10 S100A11 CXorf58 GYPB ATP2C1 TMEM171 COL15A1 TMEM17 OPRD1 CDH10 ADGRF5 TRIM73 SULT1B1 DAPL1 LOC122319696 RS1 NEU4 MSANTD4 CPLX4 FMO3 SLC38A3 SEL1L2 IRAK2
PRR29 GRK2 ITGB2 PFDN4 DIXDC1 GATA4 PRDM6 RGS8 RAB7B FAM221B IRF5 CYP27B1 LOC124902436 OR2A1 FBXO39 CFAP206 LPCAT2 TKTL1 PRB2 LMOD2 PGAP2 LPO GOLGA8K ALDH8A1 VSTM1
ADRM1 TMPRSS11A MSX2 BOP1 ODAD1 HRH1 OR8H1 BTNL2 GPR62 C3AR1 ATG12 TMEM271 CEBPE ABCB5 IDH3A PLA2G4B BCL2A1 SP100 GGT5 SPATA31H1 ATP5MK GNRHR RPS5 CDH20 TLX2
CWH43 DMRT1 GATA3 SNTN NOL11 PNMA8B RIMBP2 OOSP3 OVCH2 ACVRL1 NKX2-6 PARP15 TTYH2 TMEM270 TUBA3D

Silenced gene: H2AC16
